Organism: Homo sapiens
Source: DSigDB
Evidence: expression signature from Connectivity Map microarrays

Up in HL60 cells (12):
ANXA1, AXL, CD86, DOCK4, FTH1, FTH1P5, IL24, NR4A2, RGS1, SAT1, SDC2, TIMP1

Down in PC3 cells (3):
- CCN2 (cellular communication network factor 2)
- SERPINE1 (serpin family E member 1)
- CCN1 (cellular communication network factor 1)

Up in PC3 cells (34):
ABCA1, AKAP12, AQP3, BCL2A1, CCN3, CD24, CD55, CEMIP, CREM, CSGALNACT1, CTH, CXCL2, DUSP1, EPAS1, FLRT3, GK, GPRC5A, IL11, IL33R, ISG20, MAP7, PITPNC1, PLA2G4A, PTGES, PTHLH,
S100P, SERPINB3, SERPINB5, SMOX, STC1, TFF1, TFPI2, TGFB2, TNFSF15

Compound: terbutaline
